# LJP007 A375 24H-AT7867-10

Organism: Homo sapiens
Source: Enrichr library LINCS L1000 Chem Pert
Set type: genes differentially expressed after treatment with a drug or compound
Resource: https://clue.io/

Up-regulated or higher (128):
GSTA4, LMO3, BZW2, FAS, INSIG1, PPIC, GREB1, PDGFRL, WIPI1, IRS2, PPP1R3C, PANK3, C14orf132, JUN, GNPDA1, TM7SF2, DHCR24, ALDH3A2, KDSR, TNS1, FADS1, ATP2A2, CXCL13, TCEAL4, SAMD4A,
SRSF11, OXTR, SESN1, SLC6A15, RPL38, CITED2, SUB1, PAPSS2, SCD, PLA2G2A, TPM2, TCTA, PSMD12, ACBD3, HMGCS1, RNMT, MEOX2, ME2, CDKN1A, PLSCR3, FBLN2, HMGCR, POLR1D, TXN, DDAH1,
LSS, CAPN3, ACACA, ITPR2, ZDHHC11, TPP1, ADRB2, BTG2, SLC24A3, GDF15, SPRY1, HSP90B1, PLCB4, MVP, APOD, SQLE, RPS6KA2, DHCR7, TTN, GPNMB, EIF5A, C1orf116, TENT5A, LDLR, CFD,
SERPINF1, R3HDM2, CST3, CTSK, TSPAN31, DEPTOR, DES, CYP51A1, RRAD, RPS27L, PTP4A1, TSPAN13, NSDHL, FASN, CRABP2, RAB2A, MDM2, GADD45A, IDI1, PCSK6, DKK3, IDH1, MAGED1, ACTA2, ZMAT3,
MSMO1, TIMP3, TNFRSF10B, RHOV, GSN, RHOB, DRAM1, MXI1, KCNMA1, NUPR1, FDPS, ME1, CD55, DSC3, HSPA2, PNISR, TRIM22, HACD1, PYCR1, ERG28, SQSTM1, CEBPB, YBX3, WASF3, CELF2,
SVIL, MTRR, SLC19A2

Down-regulated or lower (71):
SMC2, MELK, HOXC6, MLLT11, PKN2, PLPBP, STX1A, LMNB1, UBA6, ID1, SRGN, RGS2, GULP1, HLTF, S100A7, TACSTD2, CXADR, HEY1, ALDOB, KRT7, VCAM1, SERPINA1, MAP4K4, FXYD2, H4C3,
COL6A1, CTBP2, SLC3A1, CHEK1, TUSC3, CA2, TOP2A, AKR1C3, CENPF, POLE2, H2BC8, PDP1, CDC42, SLC4A4, ANPEP, CCNE2, COL3A1, PCK1, FGB, MYBL2, EIF5, SLC16A3, PXDN, MMP7, CEP55,
FEN1, GTSE1, RPS6KA1, TNFSF10, NEK2, TDO2, HOXB2, COL1A2, IGFBP7, NTS, PODXL, MKI67, SLC35F2, ID3, USP1, QKI, RAD54B, CDC25A, RBBP8, KIF18B, ZNF22
